# Tbx3 Governs Atrioventricular Conduction GSE121244 1

Organism: Mus musculus
Source: Enrichr library RNAseq Automatic GEO Signatures Mouse
Set type: genes differentially expressed between conditions of a GEO RNA-seq study

Up-regulated or higher (250):
6820408C15Rik, Aar2, Aarsd1, Abcb1b, Acaa1a, Ackr3, Aco1, Acot13, Acsm2, Adam1b, Adat3, Aff1, Afg2a, Amn1, Apoo-ps, Appl2, Arhgdib, AW011738, Banp, BC030499, BC052040, Bcat2, Birc3, Bmal1, C920009B18Rik,
Cabyr, Carf, Ccdc28a, Cdk9, Cdv3, Cep57l1, Cfap100, Cgref1, Chkb, Chst14, Cops7b, Cxcl12, Dclre1c, Dennd1a, Dennd6b, Dgkq, Dhodh, Dnai4, Dnajc11, Dnajc21, Dnase1, Dpep1, Dus4l, Echdc3, Edn1,
Eef1d, Ehbp1, Ehmt2, Eif2b3, Elp2, Elp6, Emilin2, Fam124a, Fbxo7, Fbxw9, Frmd5, Gapdhrt, Gfod2, Ggnbp1, Gin1, Gm10097, Gm12097, Gm12185, Gm12669, Gm15953, Gm17546, Gm20768, Gm28539, Gm3411, Gm37240,
Gm42857, Gm5884, Gm6044, Gm7180, Gm9174, Gpaa1, Gstm1, Gzf1, H2-Ab1, Hamp, Hspa14, Ifit1bl2, Ifngr1, Il15ra, Il20rb, Inka2, Insyn2a, Ints3, Iqcg, Irak2, Irf3, Itga9, Ivns1abp, Kat2a, Kcnd3,
Kcne1, Kcnk6, Kctd2, Tgs1, Llph-ps2, Lmbr1l, Lonrf1, Lrfn5, Lrp8, Ltbr, Map3k8, Mapk8, Mapt, Marchf3, Mcrip2, Mctp2, Mfn1, Mical2, Mical3, Mns1, Mrgpre, Mroh1, Mrpl23, Mrpl51, mt-Co2,
Mtf2, Mtres1, Myh6, Myh7b, Myl2, Myo7a, Myzap, Nabp2, Naxd, Ndc1, Nfkbia, Nmrk2, Nob1, Nostrin, Nrbp2, Nrdc, Nt5dc3, Nupr1, Odad1, Or7d9, P2ry1, Pcdhga12, Pced1b, Pcgf6, Pcid2,
Pck1, Pcsk2, Pdap1, Pde6h, Per2, Pid1, Pih1d2, Pik3cb, Pla2g3, Plekha7, Plin4, Plppr3, Pogz, Polr1e, Pomt1, Pon2, Ppil2, Prickle3, Prkab2, Prkcb, Prl8a1, Prm3, Prmt3, Procr, Prpf4,
Psmb11, Pstk, Rab35, Rag2, Raph1, Rbm33, Rel, Ripk3, Rnf34, RP23-179K7.3, RP24-447D19.5, Rpl17-ps5, Rpp25, Rundc3b, Ryr2, Sanbr, Scd1, Scn5a, Scnm1, Scube3, Scx, Sfswap, Sgms1, Shank1, Slc15a1,
Slc16a6, Slc6a6, Smarce1-ps1, Smim3, Smyd3, Sned1, Snrpc, Sp100, Sparcl1, Spg11, Sqle, Stradb, Stx16, Stxbp4, Sympk, Tango2, Tatdn2, Tbc1d31, Tdrkh, Polk, Thap7, Thop1, Thumpd3, Tmem35b, Tnfaip2,
Tpm2, Trabd2b, Trim34b, Trim5, Trmt1l, Tufm, Txnrd1, Ube2d-ps, Unc13a, Unc45b, Usp35, Utp14a, Vps18, Washc1, Wdr83, Wdr91, Ywhaq-ps3, Zcrb1, Zfp235, Zfp397, Zfp420, Zfp692, Zfp961, Zfyve19, Zkscan3

Down-regulated or lower (250):
Abat Abcb6 Abtb2 Adgra2 Agt Akr1c14 Alad Alcam Alox8 Angptl1 Ankrd29 Ankrd33b Ano3 Anxa6 App Arhgap44 Arl8b Armcx2 Armh4 Arpc4 Arxes2 As3mt Asb4 Atp6v0c-ps2 Atp6v1a
Atxn10 Atxn7l3b Bag6 Bche Brinp1 C1qtnf2 Cabcoco1 Cacna2d2 Capn6 Casp8ap2 Ccdc184 Ccdc90b Ccnb2 Ccnd2 Ccnd3 Cd109 Cd164 Cdc25b Cfap20dc Chad Chsy1 Cic Clic4 Cnot6 Cpq
Crispld1 Cryzl1 Cst3 Cyfip2 Dchs2 Dcp2 Dhx38 Ebp Efhd2 Egln3 Endod1 Enpp5 Erp44 Esrrb Extl2 Faap20 Fam120c Fam131a Fam43a Fancg Fat3 Fat4 Fbxo21 Fbxw11 Fgl2
Flrt2 Flt4 Fth1 Gabrb3 Galnt17 Galnt18 Gde1 Gen1 Gfra1 Gja3 Gm10123 Gm10273 Gm13135 GM28048 Gm29808 Gm4366 Gorab Gosr1 Gpr27 Gprin3 Grip1 H1f4 H3c13 H3f3b Hand1
Hcn4 Hdac9 Hjv Hmgb3 Hps4 Hs3st3a1 Hspa12a Hspd1-ps3 Il15 Impact Irak1bp1 Ireb2 Jam3 Jrk Kcnh2 Kcnj2 Kcnn3 Kif5c Krt222 Lclat1 Ldlrad4 Lmntd1 Lrfn4 Lrp1 Lrrc47
Lrrc49 Lrrn2 Lum Lyz2 Map1a Mdga1 Me2 Mex3d Morn4 Mstn Mtmr2 Myl1 Naa38 Nat8l Ncam1 Ndst1 Nek2 Neo1 Ngfr Nlrx1 Npnt Nubp1 Nucks1 Olfm1 Oprd1
P3h1 Panx2 Papln Parm1 Pcdhb11 Pcdhb12 Pcdhb20 Pcdhga10 Pcdhgb2 Pdcd4 Pdcl3 Pdk3 Pdpn Pip4k2c Plcl1 Plppr5 Plxna4 Pofut2 Pogk Polh Ppp1r12b Ppp2r1a Mbp Prkaca Prkacb
Ptgr3 Ptn Pwp2 Pxdc1 Pygo2 Rapgef5 Rbm38 Rftn2 Rrp8 Rwdd3 Sema5a Serpinh1 Sertad4 Sgsm2 Sgtb Sh3gl1 Shc1 Shisa4 Sin3a Slc16a2 Slc25a16 Slc2a1 Slc35b2 Slc44a2 Slc9a9
Smad1 Sorcs2 Sorl1 Sparc Spata6l Sphkap Spta1 St3gal1 Stau1 Stox2 Surf4 Tbl2 Tceal6 Tenm3 Tenm4 Thbs2 Ticam1 Timp3 Tjp2 Tma16 Tmed8 Tmem106c Tmem35a Tmsb10 Tnfrsf1a
Tppp3 Tspan5 Tspyl4 Tubb4a Twsg1 Ube2h Ubl4a Ubox5 Uhmk1 Unc80 Vcan Vsnl1 Vta1 Xpo4 Ywhab Zdhhc2 Zfand6 Zfhx4 Zfp26 Zfp346 Zfp553 Zfp784 Zfpl1 Zscan20 Zwint

Study: GSE121244
